# CPC001 VCAP 6H-clofarabine-10.0

Organism: Homo sapiens
Source: Enrichr library LINCS L1000 Chem Pert
Set type: genes differentially expressed after treatment with a drug or compound
Resource: https://clue.io/

Up-regulated or higher (15):
- ABCA5 (ATP binding cassette subfamily A member 5)
- ABCA6 (ATP binding cassette subfamily A member 6)
- AKR1C1 (aldo-keto reductase family 1 member C1)
- ALDH18A1 (aldehyde dehydrogenase 18 family member A1)
- ARID5B (AT-rich interaction domain 5B)
- ARL6IP4 (ARF like GTPase 6 interacting protein 4)
- ATXN10 (ataxin 10)
- DOCK9 (dedicator of cytokinesis 9)
- EPS8 (EGFR pathway substrate 8, signaling adaptor)
- GTF2H2B (general transcription factor IIH subunit 2B (pseudogene))
- KCND3 (potassium voltage-gated channel subfamily D member 3)
- KCNJ12 (potassium inwardly rectifying channel subfamily J member 12)
- LHCGR (luteinizing hormone/choriogonadotropin receptor)
- SYK (spleen associated tyrosine kinase)
- XBP1 (X-box binding protein 1)

Down-regulated or lower (35):
AJAP1, AP4S1, ARHGAP25, ARHGDIB, ATP5MJ, BAD, BTN3A1, CCKBR, CCL19, CD47, CD84, CDKL5, CHIC2, CLDN9, CNIH1, COA1, DAXX, DEGS1, DENR, EGFR, ESRRA, GPLD1, GPR25, GRK3, GUCA2B,
H2AZ2, HROB, IGHM, LSR, LYRM1, MYL9, OXCT1, PAGR1, PSME2, STAT5B
